CPC003 VCAP 24H-penfluridol-10.0
Homo sapiens, Enrichr library LINCS L1000 Chem Pert

Set type: genes differentially expressed after treatment with a drug or compound
Resource: https://clue.io/

Up-regulated or higher (198):
P2RY2, MNAT1, XIST, CYP2J2, NPM1, EIF3A, FBXL12, ACTG1, HBB, EPOR, DRD2, FOXF1, ADH5, KRT31, CRY2, CBLL1, NOX1, CDH3, DIO3, TJP1, CDKL1, C5, CTF1, CFHR4, CHST5,
HCG9, GRM4, PPARG, ALMS1, ALDH3A2, C2CD2L, KLHDC2, UTRN, JPT2, EZH1, C2CD5, COPS7A, TKFC, IFT122, DCAF10, TGM3, CELSR3, KIF18B, CRTAP, GTSE1, TCF12, COLEC10, BUB1, FBN1, HEMK1,
DSE, DSG1, CHEK1, DAG1, PNKP, ACSF2, CEP76, MVB12B, PRKAG2, PRY, HOMER2, AMDHD2, DCTN5, ACP1, PDLIM1, BTF3P11, ERLIN1, DHX9, CPD, KLHL21, ALDH7A1, STXBP2, PCDH1, CNTN1, FRS3,
TIGAR, NFIL3, KHDRBS3, ADGRD2, IMPDH1, GDI2, DENND2D, AGBL2, RRP8, FNDC3B, DKK3, DNAJC6, OAS1, AKR1C2, POLE2, CD40, CRBN, SLC25A4, CDC14A, BBS9, PTGDR, HHEX, RBCK1, GADD45A, INVS,
ARHGAP12, GSTT1, ZNF473, ATP2A3, DYNC2LI1, ADCY2, NPR2, PTK2B, RBM15B, DST, RNF34, DSG2, ELP3, ACTL7A, POU3F2, MPC2, COL8A2, CYP4A11, SOS2, CACNA1D, ERG28, RITA1, APOE, CXCL11, HSD17B11,
HTR3A, ENPEP, GNAT1, DNAJB1, ATP11B, ASCL1, GCM2, CYB5A, FDFT1, GRID2, NPRL3, COLGALT2, IL22RA1, KAT7, HNF4G, P2RY14, AGFG2, CYP2W1, CREB1, HDAC5, FOXE1, DNMT3L, H4C1, UNC93B1, ZCCHC24,
DNAH9, LAP3, GYG1, FAM184A, GCFC2, PAX8, RADX, DCUN1D4, TMEM39B, ENSA, JUN, CCDC25, FLNA, CCL25, PAX4, CALM1, CCP110, HBEGF, GAS1, VCL, TAX1BP1, CNOT4, FLT1, DMWD, SPATA6,
EPN2, NPAS1, EIF3M, GNG5, VAV3, SDHAF3, SPEN, ACTN2, DHX8, ARHGEF15, PLCE1, COQ8B, COCH, FSCN1, RPA2, COQ8A, ANK2, CPED1, CDHR1, UTP25, H2AZ2, ARID5A, DDX18

Down-regulated or lower (71):
ATP6V0A2 HFE CACNB2 CD2BP2 ABCC8 CHST3 ADRB2 CEACAM7 DTX2 GATA2 PCM1 GML TEDC2 ACOX1 CD163 COL18A1 LHCGR FOXD3 GUCY1A2 AIRE ELOA ARHGAP25 CCL5 EPRS1 FLAD1
AKR1C1 ABCF3 CAPRIN2 ABCC3 SATB1 FAM120A SUGCT CCL22 NIBAN1 CDC16 CCNH NUP188 CACNB1 FXYD3 H2AC6 RFC2 BABAM2 DDB2 NRG1 ALAD AHCYL2 IQGAP1 HMOX1 COL11A2 ATP6V1D
FN1 IKBKE ESRRA DCAKD BCAT1 HLA-DMA APP GULP1 DCTN5 FBXO38 POLB EED EHMT1 ABCC6 NCK2 FXYD7 CYTL1 VGLL4 HS6ST1 LINC01565 AFF1
